# CPC011 HA1E 6H-vorinostat-10.0

Organism: Homo sapiens
Source: Enrichr library LINCS L1000 Chem Pert
Set type: genes differentially expressed after treatment with a drug or compound
Resource: https://clue.io/

Up-regulated or higher (131):
LILRB3, AKR1C2, CACNA1D, NUBP2, HSPH1, DNMT3L, PROS1, NOLC1, FBXL12, MCOLN1, UBE2C, ZSCAN12, DICER1, GUCY1B1, AURKA, DCUN1D4, APOE, PLS1, AKAP9, DDX52, NOTCH1, AHCYL2, TMEM97, GADD45A, B9D2,
NPHP4, ATG12, SLC17A7, ANXA11, FASTKD5, LARP1, ADH5, RAB3GAP2, ATF5, PPIG, DHRS12, ALMS1, ATP6V1F, LDHC, C6orf47, AZGP1, DCAF11, CCNA1, BAX, XK, ACOX3, TAF4, ZNF839, DPT, SMARCD2,
CEP72, ELK1, IGSF3, GRIP2, CA14, BABAM2, APOOL, COL18A1, HNRNPA3, MLLT11, HNRNPL, CTSS, ATP6V0E1, DKC1, GUCY1B2, PGM1, GALNT3, TMEM50A, DCLK1, ATP6V1D, ARPP19, CPNE6, ITGA8, AP1S1, CRH,
TFDP1, CDS2, GK, C2CD2L, MELK, COPZ2, KAZN, APEH, ATXN2L, APAF1, CCDC144A, LHCGR, NRG1, DRD1, AP3S2, IGHM, STK10, EDNRA, SPIDR, ARID1A, GULP1, NFIB, DSG2, CIB2, BAP1,
ZNF586, C5, PRCP, TEDC2, CD8B, KAT2B, CAPRIN1, RETREG2, C10orf95, COCH, MAP3K4, DMTN, PPP2R5D, RNH1, DST, DDX27, PLPP1, ABCA5, CAT, ANKRA2, AGRN, CNNM3, CHERP, CYP51A1, DUSP1,
MTERF3, GNAI3, ANKRD10, GP9, DNAH3, ATP6V0A2

Down-regulated or lower (75):
ABHD2, ACVR1, ADM, AP3D1, APOBEC3G, ARHGAP28, ARID5B, ARL3, ARMH3, ATP2A3, ATP6V0E1, ATRAID, BAHCC1, BCR, BLK, BMP7, BRD3OS, BRF2, CALY, CASP3, CCHCR1, CCNH, CD28, CDHR1, CEND1,
CHD3, CHRNA6, CMAS, CRBN, CTRL, DAXX, DDX3X, DMAC2L, DOK4, DPYSL3, DSP, DTNA, EIF4A1, ELAC1, ELK4, FBXO11, FGA, FTSJ1, GAPDH, GET1, GGCX, GUF1, HAVCR1, HHLA1, JMJD6,
KBTBD2, KLF9, KLHDC8A, KNG1, KRT4, LMX1B, LSM14A, LYRM1, MAPKAPK2, MARS1, NPR2, NTRK2, NUS1P3, OGT, PGM5, RECK, SEC63, SH3BP5, SLC25A46, SMNDC1, TMCO1, TMPRSS3, TOX4, VPS72, ZNF10
